Organism: Homo sapiens
Source: Enrichr library LINCS L1000 CRISPR KO Consensus Sigs
Set type: genes differentially expressed after knockdown, knockout, mutation or overexpression of the named gene
Resource: https://maayanlab.cloud/sigcom-lincs/#/Download

Up-regulated or higher (243):
ABCG2, ABHD4, ACBD3, ADAMTS1, ADAMTS5, ADM, AKAP12, AKIRIN1, AKR1B10, AKR1C1, AKR1C2, AKR1C3, ANKRD11, APOD, AREG, ARG2, ARHGEF2, ARMCX1, ARMCX3, ASNS, ATF3, ATF4, B4GALT4, BAMBI, BASP1,
BEX4, BHMT2, BLNK, BLVRB, BPGM, BTG1, BTG2, BTG3, BUD31, CBLB, CCND2, CCNL1, CD55, CDKN1A, CEBPG, CGRRF1, CHAC1, CHIC2, CLTB, COQ10B, CORO1C, CREM, CRISP3, CRY1, CRYAB,
CSGALNACT2, CTH, CXCL2, CXCL3, CXCL8, DDIT3, DDIT4, DEF8, DKK1, DNAJB9, DNAJC6, DSP, DSTN, DUSP14, DUSP5, EGFR, EGR1, EIF1, EIF2AK3, ELL2, ELOB, F2RL1, FBN2, FEM1C, FERMT2,
FHL2, FKBP11, FKBP14, FOSL1, FOSL2, FOXD1, G0S2, GAB2, GABARAPL1, GADD45A, GCNT3, GEM, GFPT1, GLIPR1, GLRX, GOLT1B, GTF2B, GULP1, HBEGF, HBP1, HCFC2, HEBP2, HECA, HERPUD1, HSPA5,
IER3, IER5, IFRD1, IFT20, IL1A, IL33R, IL6R, IL6ST, INHBA, INSM1, ISG20, ITCH, JMJD1C, JMJD6, KLF6, KLHL24, KLK5, KRT14, KRT19, KRT5, LARP6, LGALS8, LIN37, LTF, MAFF,
MAFG, MAP1LC3B, MAST4, MBNL2, ME1, MGST3, MLLT11, MSX1, MYC, MYO6, NAMPT, NDEL1, NDRG1, NFE2L1, NFE2L2, NFIL3, NPC1, NRBF2, NUCB2, NUP58, NUPR1, OGA, OGFRL1, OSER1, OXSR1,
PERP, PLAAT3, PLK3, PMAIP1, PNRC1, PPM1B, PPP1R15A, PRG2, PRNP, PROM1, PRPF18, PSAT1, PSMD2, PSME4, PTHLH, PTX3, PXDC1, RAB11FIP1, RAB1A, RAB5A, RAB8B, RAB9A, RALA, RBP4, RCAN1,
REG1A, RGS2, RIOK3, RIPK2, RIT1, RLF, RNF103, RNF11, RRAGC, S100A11, S100P, SAT1, SCGB1D2, SCGB2A1, SCGB2A2, SCN3A, SEC61B, SEC61G, SEC62, SERINC1, SERPINB2, SERPINB5, SERPINE1, SH3BGR, SH3GLB1,
SLC38A1, SLC38A2, SLC3A2, SLC7A1, SLC7A11, SLC7A5, SMAD3, SPAG9, SPSB1, SQSTM1, STC2, SUCO, TAF9, TCEAL2, TFDP2, TFF1, TFG, TFPI2, TGFBR3, THBS1, TIGAR, TIPARP, TNFRSF12A, TRIB3, TSC22D2,
TTLL7, TUBB2A, TUBB2B, TUFT1, TXNRD1, UCHL1, UGDH, UPP1, USP47, VNN1, WAC, WIPI1, WTAP, XBP1, YPEL5, ZNF165, ZNF394, ZNF91

Down-regulated or lower (249):
ACSL5 ACYP1 ADARB1 ADO AGRN AKR7A2 ALDH5A1 ALG6 ANGEL2 ANOS1 APOL1 AQP3 ASF1B ASPM AURKA BGN BIRC5 BST2 BTN3A2 BUB1 C1QA C1QB C2CD5 C7 CAAP1
CADPS2 CAMKK2 CBR4 CBX3 CCNA2 CCNB2 CCNF CCR5 CD320 CD40 CDC20 CDC25B CDC7 CDCA3 CDCA4 CDK1 CELSR1 CELSR2 CENPE CENPF CEP55 CFB CFI CHEK2 CHN1
CKAP2 COL15A1 COL1A2 COL3A1 COL4A1 COMT CSF2RB CTSC CTSO CXCL10 CXCL9 DAG1 DDX60 DHCR24 DHFR DLGAP5 DNA2 DPAGT1 DPYD DSCC1 DUT E2F8 EBP EIF3D ELOVL6
EPB41L4B EPHB2 ERI2 ERLIN2 ESPL1 FANCG FANCI FASN FGFR3 FOXM1 G3BP1 GAA GALNT12 GANAB GAS1 GBP1 GGCT GGH GIMAP6 GINS1 GTSE1 GZMA HADH HAUS4 HMGB3
HMMR HYAL2 ICMT ID1 IFI44L IFIT1 IFITM1 IGFBP2 IKBKE IMPDH2 ITGB3BP JADE2 KDM5D KIF11 KIF14 KIF15 KIF18B KIF20A KIF23 KIF4A KIFC1 LANCL1 LAP3 LAPTM4B LGALS3BP
LIG1 LMNB1 LMNB2 LY6E LY75 MAD2L1 MAGEA12 MAGEA3 MAGEA6 MAP3K5 MARCKSL1 MCCC2 MCM3 MCM4 MCM5 MELK MPHOSPH9 MRPL12 MTHFD1 MUC16 MYBL1 NBL1 NCAPD3 NCAPH NDC80
NDRG3 NEIL3 NEK2 NETO2 NFE2L3 NIPSNAP1 NMI NR2F1 NUCKS1 NUDCD3 NUP37 NUSAP1 OAS1 OAS3 OIP5 OLFM1 PAN2 PBK PBX1 PBX3 PCMTD2 PCOLCE PCYOX1L PIK3C2B PIP4K2B
PLK1 PMS1 PODXL POLA1 POLE2 PPM1F PRC1 PRDX2 PRIM1 PRKD3 PRKDC PRPS2 PSMB8 PSMB9 RACGAP1 RAD54B RANBP1 RARRES2 RBM8A RMI1 RNASEH2A RNF167 RPIA RPS4Y1 RXYLT1
S100A8 SEMA3C SIGMAR1 SKP2 SLC25A1 SLC25A15 SLC35E2B SLC37A4 SLC38A10 SLCO1B3 SMARCD2 SORD SORL1 SPARC SPC25 SPG11 SPRY2 SRD5A1 SUCLG2 TACC3 TAPBP TBC1D4 TGM2 THEM6 THYN1
TIA1 TIMELESS TK1 TMCO6 TMEM14A TMEM97 TMT1A TNC TNS3 TOP2A TPX2 TRIB2 TRIM14 TRIP13 TRMT5 TROAP TSEN2 TSPAN4 UBE2C UNG VCAM1 XPO1 ZMYM3 ZWINT

Gene set: VCP
